Organism: Homo sapiens
Source: Enrichr library LINCS L1000 Chem Pert
Set type: genes differentially expressed after treatment with a drug or compound
Resource: https://clue.io/

Up-regulated or higher (43):
- TRAPPC6A (trafficking protein particle complex subunit 6A)
- SCG2 (secretogranin II)
- RNASE1 (ribonuclease A family member 1, pancreatic)
- IGFBP4 (insulin like growth factor binding protein 4)
- HSP90B1 (heat shock protein 90 beta family member 1)
- SYT1 (synaptotagmin 1)
- CA12 (carbonic anhydrase 12)
- OLFML2A (olfactomedin like 2A)
- FCGRT (Fc gamma receptor and transporter)
- TFPI (tissue factor pathway inhibitor)
- MATN2 (matrilin 2)
- TENT5A (terminal nucleotidyltransferase 5A)
- TIMP1 (TIMP metallopeptidase inhibitor 1)
- BEX1 (brain expressed X-linked 1)
- ABAT (4-aminobutyrate aminotransferase)
- SFN (stratifin)
- VAV3 (vav guanine nucleotide exchange factor 3)
- ITPRID2 (ITPR interacting domain containing 2)
- CDH11 (cadherin 11)
- SH3BGRL (SH3 domain binding glutamate rich protein like)
- MAPKAPK2 (MAPK activated protein kinase 2)
- HSPA2 (heat shock protein family A (Hsp70) member 2)
- H3-3B (H3.3 histone B)
- GSTK1 (glutathione S-transferase kappa 1)
- NRCAM (neuronal cell adhesion molecule)
- TUBA1A (tubulin alpha 1a)
- RPL37A (ribosomal protein L37a)
- EFEMP1 (EGF-like fibulin extracellular matrix protein 1)
- ABCG1 (ATP binding cassette subfamily G member 1)
- PON3 (paraoxonase 3)
- PROM1 (prominin 1)
- RBP1 (retinol binding protein 1)
- SEZ6L2 (seizure related 6 homolog like 2)
- NPEPL1 (aminopeptidase like 1)
- PEG10 (paternally expressed 10)
- KAT6B (lysine acetyltransferase 6B)
- DPYSL2 (dihydropyrimidinase like 2)
- PALLD (palladin, cytoskeletal associated protein)
- TFF3 (trefoil factor 3)
- PLSCR4 (phospholipid scramblase 4)
- CD93 (CD93 molecule)
- FTH1 (ferritin heavy chain 1)
- TGFBI (transforming growth factor beta induced)

Down-regulated or lower (38):
ABCC5, ACP3, ADRB2, AKR1C1, ARG2, ASNS, ASPN, ATF3, ATP6V1D, C6orf62, CD52, CENPN, CRISP3, DCN, DTL, FGFR3, GMNN, IFRD2, IL7R, LCN2, LDHB, LEF1, MSMB, MYH10, ODC1,
PCK2, PDCD10, PHGDH, PLA2G2A, PRPF4, RFC5, RRM2, SHMT2, SLC6A8, SPRR3, STEAP1, TARS1, TNC

Gene set: LJP005 A549 24H-buparlisib-1.11
